Organism: Mus musculus
Source: Enrichr library RNAseq Automatic GEO Signatures Mouse
Set type: genes differentially expressed between conditions of a GEO RNA-seq study

Up-regulated or higher (250):
Gm44715, GM28285, Pdzd8, Kansl2-ps, Sfxn2, Sdad1, RP23-281F13.1, Rnf44, Nckap5l, Dclre1c, Lmbr1l, Etv4, Cdk13, Gm15427, Zfp426, Il6st, Gm42927, Zfas1, Zfp184, Vps13c, Gm12258, Rps6-ps4, Stac3, Gm29397, Nnat,
Zfp322a, GM20503, Gm5537, Gm14569, Btrc, Gm6863, Snrnp48, Tm9sf2, Ifi30, Cds1, Reep6, Rreb1, Txnip, Cbx3-ps7, Dusp16, Fbxl5, Erp27, Adgrl3, Serpinb6b, Zfp609, Zfp871, Zbtb10, Rbpj, Lyst, Morc3,
Il6ra, Gm37102, Mapk6, Dab2ip, H2bc13, Treml2, Phgdh, Prodh, Dck, Eno1, Pkn3, Abca1, Frrs1, Ttn, Septin3, Ampd2, Tmem260, Sema4g, Riiad1, Dnajc21, Myc, Rubcnl, Pik3ap1, Gm9790, Pycr1,
Klf1, Ipo5, Ltb, Kcnc3, Gm7451, Rgs14, Sash1, Arl4c, Ero1b, Gm4631, Ski, Gm6560, Ptges3-ps, Mx1, Maml2, Hic2, Ly6c2, Nolc1, Zc3h12b, Hdgfl3, Mtr, Gm14411, Fzd2, Diaph2, S100a10,
Rab11fip2, Ccdc137, Cks2, N4bp2, Plk-ps1, Rps27rt, H3c8, Pcca, Zbtb37, Sfxn4, Pde8b, Rps12-ps4, E030030I06Rik, Ksr1, Tubb2b, Ccdc116, Pdcd11, Rps12, Cwf19l2, Amn1, Dab2, Ccdc50, Slc38a7, Tgif2, Gm17131,
Sub1, Dbt, Hgsnat, Gpr180, Mroh1, Snx18, Jarid2, Lpar2, Dock9, Ccl3, Pde2a, Gm13237, Tpst1, Ets2, Doc2g, Psph, Xxylt1, Pdlim7, Cd3d, Elmo1, Psg16, Zfhx2, Zfp36, Gm4459, Fyttd1,
Twnk, Ugt1a1, Gm6505, Gm14391, Plekho2, Cacna1a, Gm37988, Satb2, Arap1, Rpl38-ps2, Gng2, Gpam, Ccnd1, Gm10335, Brwd1, Ctss, Rgl2, Tmem205, Lrch3, Hemk2, Eaf2, BC035044, Sh3tc1, Tnfaip8l2, Mindy1,
H2bc23, Pkm, Ift88, Plcb2, Col11a2, Fhip1b, Lnpep, Phf11c, Fgd3, Cxcl10, Prmt5, Coq8a, Entpd1, Igfbp4, Fzd7, Bcl9, Gsdmc4, Hyou1, Exoc2, Zfr, Psd3, Ier3, Gm14443, H2-T24, Ecm1,
Tmod4, Il20rb, Acmsd, Qtrt2, Hipk2, Btg2, Ddah2, Abcd2, Gm15793, Abcc2, Rbpj-ps3, Osm, Nmnat3, Sppl2b, Atpsckmt, P2ry13, Map2k1, Bach1, Gjb3, Cep164, Tiam1, Hk2, Gm29609, Tgif1, Lcor,
Mex3a, Pprc1, Pabpn1, Vdr, Colq, Hipk1, Mtdh, Atp1a1, S1pr2, Mbnl2, Zfp966, Ripor2, Lrtm3, Socs3, Ifitm1, Gm6039, Slc30a7, Dvl3, Phex, Acap2, Nek6, Plppr2, 2610318N02Rik, Lrrc58, Slco4a1

Down-regulated or lower (250):
Zzz3, Rrm2, Aimp1, Traf3ip2, Rpf1, Cisd1, Immp2l, Klc1, Gm20458, Rnf8, Serpini1, Zxdb, Slc8a1, Dact3, Gng5, Ppp3ca, Atp6ap1l, Ube2d3, Zhx3, Nptxr, Lage3, Micu1, Hs2st1, Rftn2, Mcm7,
Pigk, Gvin1, Gm28900, Zfp993, Psmb9, Trmt10a, Acss2, Smchd1, Rpl12, Klf11, H2az1, Trpa1, Taf6, Bcl10, Cux1, Lmbrd1, Adh5, Cnp, Fanci, Cog1, Kmo, Qprt, Dynlt2a2, Il10rb, Card11,
Nt5dc1, Lrrc17, Ska1, Znhit6, Odf2l, Tom1, Mnat1, Npc1, Micos10, Ighv1-63, Fbl-ps2, Chst3, Scfd1, Gm12783, Nudt1, Lamtor3, Clec4e, Ankmy2, Cenpk, Myl10, Cct7, Sh3rf1, Hexim2, Zfp68, Lancl2,
Ap1s2, Pygb, Usp44, Abcb4, Cenph, Slc9a7, Sptssa, Laptm4a, Ulk4, Lmo4, Marchf3, Ptp4a3, Arfip1, Pxmp4, Dguok, Gm37317, Orai2, Dynll2, Grip2, Kpna2rt, Ube2d1, Gbp11, Ctbs, Ninl, Bub1,
H2-Ob, Slc39a5, Aunip, Rdm1, Entpd5, Rpa3, Gm12021, Ndufa3, Eif4e, Tap2, Dynlt1a, Ppwd1, Neto2, Tmt1a, Rabggtb, Gm14648, Plag1, Ssu72, Ssx2ip, Stard6, Ywhaq, Zfp213, Zfp110, Strip2, Slf1,
Ddi2, Psmb8, Fis1, Tap1, Tbc1d21, Tmx4, Dnajb4, Haus5, Gins3, Pbx4, Gm10193, Acot2, Fpgt, Rfc5, Ddhd2, Ccnd3, 2610524H06Rik, Adgre5, Epb41l4b, Depdc1a, Micall2, Fbxo21, Prpf39, Lrrc40, Rbl2,
Tmem62, Stx11, Pfkfb4, Gm15186, Vhl, Ppa2, Def8, Lrwd1, Selenof, Inppl1, Snrpb, 2410004B18Rik, Prkacb, Gm12033, Ttll12, Stat2, ADSS, Mms22l, Mpeg1, Hspa1b, Dhfr, Manea, Svbp, Gm10146, Mcm3,
Orc4, Ddx1, Chst15, Ighv1-53, Tmem38a, Rfc2, Fh1, Slc14a1, Med10, Rtn4rl1, Hectd2, Cchcr1, Gpx1, Dnajc9, Tmem119, Ndufa5, Slc46a3, St8sia4, Gna12, Prss42, Casz1, Fbxo44, Gm7332, Rpa1, Sgcb,
H2-T13, Ankib1, Psmc1, 4930523C07Rik, Slc75a1, Psmd5, Txn1, Tmc3, Pcbp4, Cryz, Wdr6, Sh3glb1, Gm8355, Idnk, Clspn, Acp1, Gm10273, GM26602, Ifih1, Glul, Rad51ap1, Cenpi, Rasa4, Rock2, Tyw3,
Timeless, Nol10, Chpf, Helb, Cisd2, Nemp2, Ankrd13c, Cib3, Acadm, Sirt7, Srsf11, Nrbp1, Atp1b1, Cox6a1, E2f6, Ndufa1, D930007J09Rik, Nmi, Dpm3, Nup62, Scrn3, Zfp784, Tph2, Rpa2, Taf9

Gene set: Ara-C Resistant Aml Lines GSE47454 1
Study: GSE47454
